Set: phthalylsulfathiazole-5249
Species: Homo sapiens
Database: Harmonizome dataset CMAP Signatures of Differentially Expressed Genes for Small Molecules
Set type: small molecule perturbation
Association: gene-small molecule associations by differential expression of gene following small molecule perturbation
Measurement: gene expression by microarray

Increased expression (99):
- AAMDC (adipogenesis associated Mth938 domain containing)
- ADAM22 (ADAM metallopeptidase domain 22)
- ADORA1 (adenosine A1 receptor)
- ALDOAP2 (ALDOA pseudogene 2)
- APOE (apolipoprotein E)
- ARFGEF2 (ARF guanine nucleotide exchange factor 2)
- ARHGEF4 (Rho guanine nucleotide exchange factor 4)
- ARVCF (ARVCF delta catenin family member)
- BEST2 (bestrophin 2)
- BTN2A2 (butyrophilin subfamily 2 member A2)
- BTN3A3 (butyrophilin subfamily 3 member A3)
- CASP1 (caspase 1)
- CD52 (CD52 molecule)
- CD53 (CD53 molecule)
- CLEC2B (C-type lectin domain family 2 member B)
- COMP (cartilage oligomeric matrix protein)
- CRHR2 (corticotropin releasing hormone receptor 2)
- CRISP2 (cysteine rich secretory protein 2)
- CSHL1 (chorionic somatomammotropin hormone like 1)
- CXCL8 (C-X-C motif chemokine ligand 8)
- CYP4F11 (cytochrome P450 family 4 subfamily F member 11)
- DIAPH2-AS1 (DIAPH2 antisense RNA 1)
- DSPP (dentin sialophosphoprotein)
- EPHB6 (EPH receptor B6)
- ERCC2 (ERCC excision repair 2, TFIIH core complex helicase subunit)
- FGF3 (fibroblast growth factor 3)
- FGF6 (fibroblast growth factor 6)
- FHL1 (four and a half LIM domains 1)
- FLJ11292
- GABRA2 (gamma-aminobutyric acid type A receptor subunit alpha2)
- GABRQ (gamma-aminobutyric acid type A receptor subunit theta)
- GFER (growth factor, augmenter of liver regeneration)
- GLI2 (GLI family zinc finger 2)
- GPC3 (glypican 3)
- GPR3 (G protein-coupled receptor 3)
- GRIA3 (glutamate ionotropic receptor AMPA type subunit 3)
- GRM1 (glutamate metabotropic receptor 1)
- GRM8 (glutamate metabotropic receptor 8)
- GRPR (gastrin releasing peptide receptor)
- HLA-DOA (major histocompatibility complex, class II, DO alpha)
- INO80D (INO80 complex subunit D)
- ITGB4 (integrin subunit beta 4)
- JPH3 (junctophilin 3)
- KCNJ8 (potassium inwardly rectifying channel subfamily J member 8)
- KIF1C (kinesin family member 1C)
- KSR1 (kinase suppressor of ras 1)
- LEFTY1 (left-right determination factor 1)
- LPAR4 (lysophosphatidic acid receptor 4)
- LTC4S (leukotriene C4 synthase)
- LY9 (lymphocyte antigen 9)
- MAF (MAF bZIP transcription factor)
- MAPK8IP3 (mitogen-activated protein kinase 8 interacting protein 3)
- MEP1B (meprin A subunit beta)
- MGAT5 (alpha-1,6-mannosylglycoprotein 6-beta-N-acetylglucosaminyltransferase)
- MUSK (muscle associated receptor tyrosine kinase)
- MYLK (myosin light chain kinase)
- NDOR1 (NADPH dependent diflavin oxidoreductase 1)
- NIPAL3 (NIPA like domain containing 3)
- NNAT (neuronatin)
- NSUN6 (NOP2/Sun RNA methyltransferase 6)
- OAS1 (2'-5'-oligoadenylate synthetase 1)
- PGGHG (protein-glucosylgalactosylhydroxylysine glucosidase)
- PHLDA1 (pleckstrin homology like domain family A member 1)
- PKP1 (plakophilin 1)
- PLAT (plasminogen activator, tissue type)
- PMP2 (peripheral myelin protein 2)
- POLL (DNA polymerase lambda)
- PPARA (peroxisome proliferator activated receptor alpha)
- PPP1R2C (PPP1R2 family member C)
- PROX1 (prospero homeobox 1)
- PSG3 (pregnancy specific beta-1-glycoprotein 3)
- RARRES2 (retinoic acid receptor responder 2)
- RPL23AP53 (ribosomal protein L23a pseudogene 53)
- RUNX1 (RUNX family transcription factor 1)
- S1PR2 (sphingosine-1-phosphate receptor 2)
- SCN10A (sodium voltage-gated channel alpha subunit 10)
- SDC3 (syndecan 3)
- SFRP4 (secreted frizzled related protein 4)
- SGK2 (serum/glucocorticoid regulated kinase 2)
- SIGLEC7 (sialic acid binding Ig like lectin 7)
- SIX3 (SIX homeobox 3)
- SLC11A1 (solute carrier family 11 member 1)
- SLC22A7 (solute carrier family 22 member 7)
- SLC7A8 (solute carrier family 7 member 8)
- SNCA (synuclein alpha)
- SPARCL1 (SPARC like 1)
- SPINK1 (serine peptidase inhibitor Kazal type 1)
- SSX1 (SSX family member 1)
- SULT2A1 (sulfotransferase family 2A member 1)
- TBC1D2 (TBC1 domain family member 2)
- TBX3 (T-box transcription factor 3)
- TCP10L3 (t-complex 10 like 3 (pseudogene))
- TMCC2 (transmembrane and coiled-coil domain family 2)
- TNFSF10 (TNF superfamily member 10)
- TRPM3 (transient receptor potential cation channel subfamily M member 3)
- UTY (ubiquitously transcribed tetratricopeptide repeat containing, Y-linked)
- VIPR2 (vasoactive intestinal peptide receptor 2)
- ZNF44 (zinc finger protein 44)
- ZNF440 (zinc finger protein 440)

Decreased expression (98):
ABHD17B, ACSL4, ACTL8, AKIP1, ALCAM, ALDH3B1, ANKFY1, ARHGEF5, ASPHD1, BCORL1, BLTP3B, CCNJ, CHRM3, CIC, CLCN5, COPZ2, CPAP, CRYBB2P1, CRYBG3, CTSD, CYP2R1, DSC2, DYRK3, EAF2, EIF2S3,
ENO2, EPHA2, FBXO5, FBXW7, GALNT12, GATC, GBP2, GDAP1, GINS4, H2AC18, HAUS6, HLA-J, IFI6, IMPACT, ITPKB, ITPRID2, KANSL1L, KDM7A, LIN7A, LMCD1, LRP2, LRRC61, LZTR1, MAP3K1, MBTPS2,
MDM4, MTCP1, MTNAP1, MVP, NAA50, NPIPB3, NR1H3, OSGEPL1, PGGT1B, PLEKHB1, PLXNA3, POLR3F, PROCR, RAB3IL1, RANBP17, RANBP6, RHBDD3, RIBC2, ROBO1, RPP14, S100A9, SGPP1, SLC25A21, SMG1, SNX24,
SP1, SPANXC, SRD5A3, STRN, SUPT3H, TBL1XR1, TEDC2, TESK1, TMEM242, TMEM53, TRAF2, TRIM36, TRMU, TXLNG, XK, ZNF136, ZNF189, ZNF219, ZNF329, ZNF34, ZNF510, ZNF573, ZNF652
